ULK-101_Hs 766T
Homo sapiens, Harmonizome dataset Tahoe Therapeutics Tahoe 100M Perturbation Atlas

ULK-101 perturbation in Hs 766T cell line (Tahoe Therapeutics)

Set type: drug perturbation
Association: gene-drug perturbation associations by differential expression of gene following drug perturbation
Measurement: gene expression by RNA-seq

Increased expression (100):
- MTSS1 (MTSS I-BAR domain containing 1)
- PALM2AKAP2 (PALM2 and AKAP2 fusion)
- LMO7 (LIM domain 7)
- PDLIM5 (PDZ and LIM domain 5)
- CD55 (CD55 molecule (Cromer blood group))
- PDE4D (phosphodiesterase 4D)
- RAI14 (retinoic acid induced 14)
- ST3GAL6 (ST3 beta-galactoside alpha-2,3-sialyltransferase 6)
- NAV2 (neuron navigator 2)
- HERC4 (HECT and RLD domain containing E3 ubiquitin protein ligase 4)
- HIVEP2 (HIVEP zinc finger 2)
- SQSTM1 (sequestosome 1)
- ABL2 (ABL proto-oncogene 2, non-receptor tyrosine kinase)
- CD44 (CD44 molecule (IN blood group))
- SMAD3 (SMAD family member 3)
- DSCAM (DS cell adhesion molecule)
- RASAL2 (RAS protein activator like 2)
- CEMIP (cell migration inducing hyaluronidase 1)
- JMJD1C (jumonji domain containing 1C)
- BCAR3 (BCAR3 adaptor protein, NSP family member)
- OSMR (oncostatin M receptor)
- ZSWIM6 (zinc finger SWIM-type containing 6)
- AKAP13 (A-kinase anchoring protein 13)
- NRIP1 (nuclear receptor interacting protein 1)
- MYOF (myoferlin)
- PICALM (phosphatidylinositol binding clathrin assembly protein)
- FNIP1 (folliculin interacting protein 1)
- NFATC2 (nuclear factor of activated T cells 2)
- HLA-E (major histocompatibility complex, class I, E)
- NFAT5 (nuclear factor of activated T cells 5)
- ARHGEF28 (Rho guanine nucleotide exchange factor 28)
- EXT1 (exostosin glycosyltransferase 1)
- RUNX1 (RUNX family transcription factor 1)
- GBE1 (1,4-alpha-glucan branching enzyme 1)
- FAM107B (family with sequence similarity 107 member B)
- TBC1D8 (TBC1 domain family member 8)
- MACF1 (microtubule actin crosslinking factor 1)
- PMAIP1 (phorbol-12-myristate-13-acetate-induced protein 1)
- PLS3 (plastin 3)
- EFNA5 (ephrin A5)
- DOCK5 (dedicator of cytokinesis 5)
- BMAL2 (basic helix-loop-helix ARNT like 2)
- INTS6 (integrator complex subunit 6)
- UBE2H (ubiquitin conjugating enzyme E2 H)
- HMGA2 (high mobility group AT-hook 2)
- FNDC3B (fibronectin type III domain containing 3B)
- SOD2 (superoxide dismutase 2)
- DOK5 (docking protein 5)
- ARIH1 (ariadne RBR E3 ubiquitin protein ligase 1)
- FN1 (fibronectin 1)
- ARHGAP21 (Rho GTPase activating protein 21)
- FRMD6 (FERM domain containing 6)
- CNTNAP3 (contactin associated protein family member 3)
- UTRN (utrophin)
- HIVEP1 (HIVEP zinc finger 1)
- ZC3H12C (zinc finger CCCH-type containing 12C)
- NPM1 (nucleophosmin 1)
- MAP4K4 (mitogen-activated protein kinase kinase kinase kinase 4)
- ELF2 (E74 like ETS transcription factor 2)
- LAMC2 (laminin subunit gamma 2)
- LUZP1 (leucine zipper protein 1)
- ABI3BP (ABI family member 3 binding protein)
- ITGA2 (integrin subunit alpha 2)
- TOP1 (DNA topoisomerase I)
- SVIL (supervillin)
- DST (dystonin)
- RABGEF1 (RAB guanine nucleotide exchange factor 1)
- BRIP1 (BRCA1 interacting DNA helicase 1)
- PPFIBP1 (PPFIB scaffold protein 1)
- SMYD3 (SET and MYND domain containing 3)
- ABTB2 (ankyrin repeat and BTB domain containing 2)
- ABCA1 (ATP binding cassette subfamily A member 1)
- IGF2BP2 (insulin like growth factor 2 mRNA binding protein 2)
- SEC31A (SEC31 homolog A, COPII component)
- DDAH1 (dimethylarginine dimethylaminohydrolase 1)
- ERRFI1 (ERBB receptor feedback inhibitor 1)
- ANKHD1 (ankyrin repeat and KH domain containing 1)
- BARX2 (BARX homeobox 2)
- IMMP2L (inner mitochondrial membrane peptidase subunit 2)
- GNB1 (G protein subunit beta 1)
- ARHGAP29 (Rho GTPase activating protein 29)
- THSD4 (thrombospondin type 1 domain containing 4)
- EGFR (epidermal growth factor receptor)
- MYH9 (myosin heavy chain 9)
- IRAK2 (interleukin 1 receptor associated kinase 2)
- PRSS23 (serine protease 23)
- MT1E (metallothionein 1E)
- KAT6A (lysine acetyltransferase 6A)
- APP (amyloid beta precursor protein)
- OSBPL6 (oxysterol binding protein like 6)
- ASPH (aspartate beta-hydroxylase)
- VCL (vinculin)
- SIK3 (SIK family kinase 3)
- KLHL24 (kelch like family member 24)
- EFCAB13 (EF-hand calcium binding domain 13)
- ANKRD12 (ankyrin repeat domain 12)
- CDK13 (cyclin dependent kinase 13)
- CDKN2A (cyclin dependent kinase inhibitor 2A)
- DHX34 (DExH-box helicase 34)
- DOCK4 (dedicator of cytokinesis 4)

Decreased expression (100):
- NDRG1 (N-myc downstream regulated 1)
- CLU (clusterin)
- TMSB10 (thymosin beta 10)
- GAPDH (glyceraldehyde-3-phosphate dehydrogenase)
- FLNB (filamin B)
- PTMA (prothymosin alpha)
- POTEF (POTE ankyrin domain family member F)
- IL1RAPL1 (interleukin 1 receptor accessory protein like 1)
- TPT1 (tumor protein, translationally-controlled 1)
- RPS21 (ribosomal protein S21)
- B2M (beta-2-microglobulin)
- HSP90B1 (heat shock protein 90 beta family member 1)
- ITGA6 (integrin subunit alpha 6)
- LMNA (lamin A/C)
- GNAS (GNAS complex locus)
- TOP2A (DNA topoisomerase II alpha)
- SULF1 (sulfatase 1)
- S100A6 (S100 calcium binding protein A6)
- RPS6 (ribosomal protein S6)
- RPS3 (ribosomal protein S3)
- MT2A (metallothionein 2A)
- PGK1 (phosphoglycerate kinase 1)
- MEF2A (myocyte enhancer factor 2A)
- DSTN (destrin, actin depolymerizing factor)
- S100A10 (S100 calcium binding protein A10)
- LDHA (lactate dehydrogenase A)
- RPL35A (ribosomal protein L35a)
- CAV1 (caveolin 1)
- NUCKS1 (nuclear casein kinase and cyclin dependent kinase substrate 1)
- TIMP3 (TIMP metallopeptidase inhibitor 3)
- IFITM3 (interferon induced transmembrane protein 3)
- RPL11 (ribosomal protein L11)
- ANLN (anillin, actin binding protein)
- RPLP2 (ribosomal protein lateral stalk subunit P2)
- IFITM1 (interferon induced transmembrane protein 1)
- PODXL (podocalyxin like)
- MT1X (metallothionein 1X)
- HLA-B (major histocompatibility complex, class I, B)
- TMSB4X (thymosin beta 4 X-linked)
- SH3BGRL3 (SH3 domain binding glutamate rich protein like 3)
- PDIA3 (protein disulfide isomerase family A member 3)
- NAMPT (nicotinamide phosphoribosyltransferase)
- RPS13 (ribosomal protein S13)
- ALDH3A1 (aldehyde dehydrogenase 3 family member A1)
- PKM (pyruvate kinase M1/2)
- RPS19 (ribosomal protein S19)
- LGALS1 (galectin 1)
- RPLP1 (ribosomal protein lateral stalk subunit P1)
- YWHAB (tyrosine 3-monooxygenase/tryptophan 5-monooxygenase activation protein beta)
- RPL19 (ribosomal protein L19)
- RPL37A (ribosomal protein L37a)
- EZR (ezrin)
- PFN1 (profilin 1)
- SLC25A5 (solute carrier family 25 member 5)
- EMP1 (epithelial membrane protein 1)
- PSMA7 (proteasome 20S subunit alpha 7)
- PTP4A2 (protein tyrosine phosphatase 4A2)
- H1-0 (H1.0 linker histone)
- RPL5 (ribosomal protein L5)
- IFI6 (interferon alpha inducible protein 6)
- RPS12 (ribosomal protein S12)
- UQCRB (ubiquinol-cytochrome c reductase binding protein)
- IFI27 (interferon alpha inducible protein 27)
- S100A11 (S100 calcium binding protein A11)
- S100A9 (S100 calcium binding protein A9)
- ERO1A (endoplasmic reticulum oxidoreductase 1 alpha)
- RPL35 (ribosomal protein L35)
- LGR4 (leucine rich repeat containing G protein-coupled receptor 4)
- RPL12 (ribosomal protein L12)
- KRT17 (keratin 17)
- CALR (calreticulin)
- POMP (proteasome maturation protein)
- S100A4 (S100 calcium binding protein A4)
- VDAC1 (voltage dependent anion channel 1)
- COX4I1 (cytochrome c oxidase subunit 4I1)
- ARL6IP1 (ARL6 interacting reticulophagy regulator 1)
- CNRIP1 (cannabinoid receptor interacting protein 1)
- MYO10 (myosin X)
- PRRC2C (proline rich coiled-coil 2C)
- PPDPF (pancreatic progenitor cell differentiation and proliferation factor)
- YBX1 (Y-box binding protein 1)
- SYPL1 (synaptophysin like 1)
- MKI67 (marker of proliferation Ki-67)
- RPS23 (ribosomal protein S23)
- S100A2 (S100 calcium binding protein A2)
- RPL36 (ribosomal protein L36)
- EIF2S2 (eukaryotic translation initiation factor 2 subunit beta)
- EFHD2 (EF-hand domain family member D2)
- ATP1B1 (ATPase Na+/K+ transporting subunit beta 1)
- SQLE (squalene epoxidase)
- RPS27A (ribosomal protein S27a)
- RPS11 (ribosomal protein S11)
- SF3B2 (splicing factor 3b subunit 2)
- TPX2 (TPX2 microtubule nucleation factor)
- SAMD9 (sterile alpha motif domain containing 9)
- RPS4X (ribosomal protein S4 X-linked)
- RPS16 (ribosomal protein S16)
- TPI1 (triosephosphate isomerase 1)
- KRT19 (keratin 19)
- KRT6A (keratin 6A)
